Organism: Homo sapiens
Source: Enrichr library RNAseq Automatic GEO Signatures Human
Set type: genes differentially expressed between conditions of a GEO RNA-seq study

Up-regulated or higher (250):
SOX9, ERO1A, NCCRP1, ITGAV, HSD17B2, STRIP2, CDH13, TUBA1A, CPPED1, GALNT14, H2AC6, SLC31A2, LRP3, ANO4, FEZ1, F2R, LIPH, RAI14, CDK18, FN1, MCOLN3, CHST2, ITGB6, ANGPTL4, TANC2,
INPP4B, BTG3, FMNL3, GOLGA8A, WNT7A, FSTL1, XDH, E2F7, RHOB, ADAM28, LAYN, ENO2, ARRDC4, SLC9A7, PLOD2, HES2, C1GALT1, RIGI, NRBP2, NT5E, ABCA1, NOL4L, CTSB, AC069513.1, PGM2L1,
PRSS23, NUAK1, RND3, TMOD2, XPC, FLRT3, TNIP1, MAN2A1, GDF15, ATP6V1H, S100A9, IL33, CEACAM6, OPTN, RNASE7, AMIGO2, PRDM1, FYB1, CELF2, STX3, COL22A1, CTNNB1, SOX4, KRT7, ZNF704,
WDR47, SLC43A2, ECM1, RNF43, KRT80, A2ML1, SH3KBP1, VCAN, CERCAM, CDKN1A, KLK6, LCN2, TGFBI, PHLDA1, AKAP12, GNAL, CDH11, HM13, SAA1, LCP1, ANXA3, FAM111B, POU2F2, LTBP2, PTGS2,
RTTN, PDPN, LIF, DAB2, RFTN1, DTL, PPP1R3B, ASAP1, ZNF432, TLR2, PPFIA4, MME, LA16C-306E5.2, PADI1, PIK3IP1, SRPX, VMP1, KYNU, ICAM1, HYI, SPRR3, ARHGAP22, MARCKSL1, IL1A, SLC38A7,
DUSP10, TRIM22, CCN2, MAP1B, WSB1, MCM10, OSTM1, FAP, HEPHL1, CDYL2, PALM2AKAP2, CUL9, RAB8B, DCBLD2, CCND2, APOE, ARMCX3, TGM2, BID, CEACAM5, NDRG4, CDIP1, CARD11, STX2, PGF,
IL32, L3MBTL3, NTN4, CCND1, KLHL20, SHISA2, FHDC1, POPDC1, KIAA1549L, IKBIP, MACC1, IL1B, CSMD3, HMGA2, ENC1, PAM, BRINP1, LAMA1, RRM2B, TXNIP, KRTAP2-3, SEC14L2, TGFB2, INHBA, C3,
RHCG, TRIM6, THSD4, FAM171A1, KITLG, FAM20C, MFGE8, DDX60, STC1, B3GNT3, CEP170, TP53INP1, AREG, NAV1, MTSS1, KATNAL1, SLC39A11, ADAMTS7, ADAM19, ATOSB, SPOCK1, KANK4, GLIPR1, PDCD1LG2, GASK1B,
ARMCX2, TIMP2, NRCAM, ITGA4, CYGB, PAG1, FOLR3, MAB21L4, KCTD12, SLC39A6, FLRT2, GRK3, MSMO1, DRAM1, DLC1, DUSP3, TMEM132A, CXADR, C1QTNF1, MRAS, INPP5D, POSTN, PRR5L, SPECC1, GOLGA8B,
RASGEF1A, HSD11B1, SUGCT, SLC16A2, RNF19A, SAT1, MAP9, RFX7, NOTCH1, SLFN5, FYN, NLRP1, CCDC9B, RPL22L1, FNDC3B, SCD5, BTG2, ITPR1, MARCKS, DPYSL4, MMP9, LNPK, HLA-G, EDA2R, ABL2

Down-regulated or lower (250):
AARS1, ABCC1, ABHD6, AC007325.2, ACSS1, ADGRF1, ADGRG6, ADH7, AGR2, AKR1B10, AKR1C1, AKR1C2, AKR1C3, ALDH1A1, ALDH3A1, ALDH3A2, ANLN, AQP3, ARHGEF19, ASNS, ASS1, ATP1A1, ATP1B3, ATP2A2, ATP8B2,
BAIAP2, BCAM, BIRC5, BLVRB, CA11, CAPRIN2, CCNB1, CCNB2, CDC20, CDC25B, CDC42EP4, CDKN1C, CDKN3, CELSR2, CEMIP, CEP55, CHST9, CILP, CIT, CKB, CKMT1B, CLU, CNTN1, COL18A1, COL7A1,
COX8A, CPA4, CPT1A, CRABP2, CRIP2, CROCC, CTNNAL1, CTSV, CXCL14, CYP26B1, CYP4F11, DKK1, DLGAP5, DNMBP, DOT1L, DUSP7, ECH1, EHD4, ELF4, EML2, EMP2, EPCAM, EPHA1, EPHB6, EPS8,
ESRP2, ETNK2, FABP5, FBL, FGFBP1, FGFR3, FKBP5, FLOT1, FOXA2, FST, G6PD, GABRE, GALNT6, GCLC, GDPD2, GJB2, GLTP, GLUD1, GLUL, GPR15LG, GPX2, GSR, GSTA4, H1-0, H2AZ1,
H2AZ2, HAUS4, HCFC1R1, HDAC5, HIP1, HMGB1, HMGN2, HNRNPA2B1, HR, HS3ST6, HSP90B1, HSPA5, HSPB1, IGFBP6, IL20RB, IL33R, IL6R, IMPA2, IQANK1, ITGA6, JMJD7-PLA2G4B, KCNMA1, KCTD15, KIF13A, KIF20A,
KIF4A, KREMEN1, KRT14, KRT15, KRT16P1, KRT16P2, KRT16P3, KRT5, KRT6C, KRT8, LDHB, LGALS7B, LMNA, LMNB1, LRRC4, LRRC8A, LRRC8C, LY6D, MAOA, MAT2A, MFSD6, MKI67, MKNK2, MMRN2, MROH6,
MT1E, MYLK, MYO1D, NAPRT, NBL1, NCAPD2, NGFR, NHERF1, NQO1, NRG1, NUPR1, ODC1, OLFML2A, P3H2, PCDH7, PCK2, PDIA4, PEG10, PER2, PGD, PHF19, PHGDH, PIR, PITPNM3, PKP1,
PKP2, PLA2G4B, PLA2G4F, POR, PRC1, PRR11, PSAT1, PTGR1, PTK2B, PTMA, PTPRE, PTTG1, PYGB, RAPGEFL1, RARG, RBMXL1, RGCC, RP11-295K3.1, RPS6KA2, RXRA, SAPCD2, SCARA3, SDC1, SEMA4A, SEMA4B,
SERPINF1, SH3RF1, SH3TC1, SHMT1, SLC1A5, SLC25A5, SLC3A2, SLC7A11, SLC7A5, SLC7A8, SPON2, SRD5A1, SSRP1, STMN1, SUN2, SYNJ2, SYT12, SYT8, TECR, TET3, TFAP4, TIMP3, TK1, TKT, TLE4,
TMT1A, TNFRSF21, TNS2, TOP2A, TRIM29, TRIM56, TRIM7, TSLP, TSPAN13, TSPAN7, TXNRD1, UBE2S, UBTF, UGDH, UGT1A6, UNC5B, UQCRC1, VILL, WLS, WNT10A, WNT4, WNT7B, WNT9A, ZNF395, ZNF589

Set: Pou2Af1 Airway Epithelium Defense GSE60989 1
Study: GSE60989
